# LJP006 LNCAP 3H-radicicol-0.12

Organism: Homo sapiens
Source: Enrichr library LINCS L1000 Chem Pert
Set type: genes differentially expressed after treatment with a drug or compound
Resource: https://clue.io/

Up-regulated or higher (37):
BAG3, BHLHE41, CACYBP, CAPN2, CCL5, CHORDC1, CSRP1, CTSZ, DNAJA1, DNAJB1, DNAJB4, EPHA3, FABP7, FHL1, FTH1, HERPUD1, HMOX1, HSP90AA1, HSPA1A, HSPA6, HSPA8, HSPB1, HSPH1, IER5, INHBE,
JMJD6, JUN, MFAP5, PCNA, PLIN2, PPARG, RBP1, SERPINH1, SLC5A6, SPINK1, TIMP3, TSPAN8

Down-regulated or lower (15):
CXCL14, TM4SF1, PRG2, CSGALNACT1, AHNAK2, ETS2, NPY, NFKBIA, TKTL1, SNAP25, WEE1, NNMT, SELENOP, SCN3A, SELL
